# CPC002 HA1E 6H-geldanamycin-10.0

Organism: Homo sapiens
Source: Enrichr library LINCS L1000 Chem Pert
Set type: genes differentially expressed after treatment with a drug or compound
Resource: https://clue.io/

Up-regulated or higher (146):
- COQ8A (coenzyme Q8A)
- ASPHD1 (aspartate beta-hydroxylase domain containing 1)
- POLR2J (RNA polymerase II subunit J)
- PLS3 (plastin 3)
- EDA2R (ectodysplasin A2 receptor)
- RGS5 (regulator of G protein signaling 5)
- NR0B2 (nuclear receptor subfamily 0 group B member 2)
- CCDC144A (coiled-coil domain containing 144A)
- AGRN (agrin)
- NPEPL1 (aminopeptidase like 1)
- TJAP1 (tight junction associated protein 1)
- RIMS2 (regulating synaptic membrane exocytosis 2)
- HBEGF (heparin binding EGF like growth factor)
- MELK (maternal embryonic leucine zipper kinase)
- SLC3A2 (solute carrier family 3 member 2)
- CRTAP (cartilage associated protein)
- ARHGAP12 (Rho GTPase activating protein 12)
- PPP1R14B (protein phosphatase 1 regulatory inhibitor subunit 14B)
- CHST5 (carbohydrate sulfotransferase 5)
- ITGB1BP1 (integrin subunit beta 1 binding protein 1)
- BSPRY (B-box and SPRY domain containing)
- C2CD5 (C2 calcium dependent domain containing 5)
- ABHD4 (abhydrolase domain containing 4, N-acyl phospholipase B)
- CXCL11 (C-X-C motif chemokine ligand 11)
- SLC30A10 (solute carrier family 30 member 10)
- ATP2C1 (ATPase secretory pathway Ca2+ transporting 1)
- PRX (periaxin)
- SOD2 (superoxide dismutase 2)
- SLC29A1 (solute carrier family 29 member 1 (Augustine blood group))
- GDI2 (GDP dissociation inhibitor 2)
- PRB1 (proline rich protein BstNI subfamily 1)
- CASP8 (caspase 8)
- ARFRP1 (ARF related protein 1)
- ENSA (endosulfine alpha)
- TRAPPC3 (trafficking protein particle complex subunit 3)
- RITA1 (RBPJ interacting and tubulin associated 1)
- POLD4 (DNA polymerase delta 4, accessory subunit)
- PLXNB1 (plexin B1)
- SOX11 (SRY-box transcription factor 11)
- CDHR1 (cadherin related family member 1)
- ATP11B (ATPase phospholipid transporting 11B (putative))
- NAXD (NAD(P)HX dehydratase)
- SRPK3 (SRSF protein kinase 3)
- FRS3 (fibroblast growth factor receptor substrate 3)
- ITGB4 (integrin subunit beta 4)
- HSD17B11 (hydroxysteroid 17-beta dehydrogenase 11)
- PTPRCAP (protein tyrosine phosphatase receptor type C associated protein)
- ACTN2 (actinin alpha 2)
- POLG2 (DNA polymerase gamma 2, accessory subunit)
- XPNPEP2 (X-prolyl aminopeptidase 2)
- PLP1 (proteolipid protein 1)
- POP5 (POP5 ribonuclease P/MRP subunit)
- WASHC3 (WASH complex subunit 3)
- SIKE1 (suppressor of IKBKE 1)
- RPL18 (ribosomal protein L18)
- IGHM (immunoglobulin heavy constant mu)
- ITGA10 (integrin subunit alpha 10)
- NREP (neuronal regeneration related protein)
- PODXL (podocalyxin like)
- ERC2 (ELKS/RAB6-interacting/CAST family member 2)
- REEP4 (receptor accessory protein 4)
- CASP6 (caspase 6)
- SLC22A5 (solute carrier family 22 member 5)
- MAN2B1 (mannosidase alpha class 2B member 1)
- CDV3 (CDV3 homolog)
- ALPG (alkaline phosphatase, germ cell)
- QTRT2 (queuine tRNA-ribosyltransferase accessory subunit 2)
- SLC38A6 (solute carrier family 38 member 6)
- CNTN1 (contactin 1)
- RFPL2 (ret finger protein like 2)
- MNAT1 (MNAT1 component of CDK activating kinase)
- SPINK2 (serine peptidase inhibitor Kazal type 2)
- CBLL1 (Cbl proto-oncogene like 1)
- C5 (complement C5)
- SERPINB13 (serpin family B member 13)
- FSCN1 (fascin actin-bundling protein 1)
- POLR3F (RNA polymerase III subunit F)
- CFAP410 (cilia and flagella associated protein 410)
- GLRA3 (glycine receptor alpha 3)
- RBM15B (RNA binding motif protein 15B)
- CCL25 (C-C motif chemokine ligand 25)
- RNASEH2A (ribonuclease H2 subunit A)
- SPPL2B (signal peptide peptidase like 2B)
- CDH3 (cadherin 3)
- RPA1 (replication protein A1)
- PLXNA1 (plexin A1)
- PHGDH (phosphoglycerate dehydrogenase)
- CFH (complement factor H)
- PLXDC1 (plexin domain containing 1)
- ITGA8 (integrin subunit alpha 8)
- NR0B1 (nuclear receptor subfamily 0 group B member 1)
- SNAPC3 (small nuclear RNA activating complex polypeptide 3)
- ATP2B2 (ATPase plasma membrane Ca2+ transporting 2)
- ZNF586 (zinc finger protein 586)
- HSPH1 (heat shock protein family H (Hsp110) member 1)
- PLVAP (plasmalemma vesicle associated protein)
- WSB2 (WD repeat and SOCS box containing 2)
- POLR1HASP (POLR1H antisense, pseudogene)
- VEGFA (vascular endothelial growth factor A)
- ACAP1 (ArfGAP with coiled-coil, ankyrin repeat and PH domains 1)
- LOXL1 (lysyl oxidase like 1)
- EPN2 (epsin 2)
- IL17RC (interleukin 17 receptor C)
- PTK2B (protein tyrosine kinase 2 beta)
- SSTR3 (somatostatin receptor 3)
- SPN (sialophorin)
- SQLE (squalene epoxidase)
- HNF4A (hepatocyte nuclear factor 4 alpha)
- HSP90B1 (heat shock protein 90 beta family member 1)
- GADD45A (growth arrest and DNA damage inducible alpha)
- ACP1 (acid phosphatase 1)
- WNT7A (Wnt family member 7A)
- KAZN (kazrin, periplakin interacting protein)
- MLEC (malectin)
- JUN (Jun proto-oncogene, AP-1 transcription factor subunit)
- RREB1 (ras responsive element binding protein 1)
- SLC38A7 (solute carrier family 38 member 7)
- SRGN (serglycin)
- PKLR (pyruvate kinase L/R)
- THAP11 (THAP domain containing 11)
- RPL31 (ribosomal protein L31)
- ARIH1 (ariadne RBR E3 ubiquitin protein ligase 1)
- PLSCR2 (phospholipid scramblase 2)
- RPA2 (replication protein A2)
- CYP2W1 (cytochrome P450 family 2 subfamily W member 1)
- HDC (histidine decarboxylase)
- CENPC (centromere protein C)
- DECR2 (2,4-dienoyl-CoA reductase 2)
- SLC22A1 (solute carrier family 22 member 1)
- BMP7 (bone morphogenetic protein 7)
- PLSCR4 (phospholipid scramblase 4)
- TPM1 (tropomyosin 1)
- PLS1 (plastin 1)
- ASRGL1 (asparaginase and isoaspartyl peptidase 1)
- AMZ2 (archaelysin family metallopeptidase 2)
- DVL1 (dishevelled segment polarity protein 1)
- RFX1 (regulatory factor X1)
- NQO2 (N-ribosyldihydronicotinamide:quinone dehydrogenase 2)
- ZP2 (zona pellucida glycoprotein 2)
- DICER1 (dicer 1, ribonuclease III)
- SSBP2 (single stranded DNA binding protein 2)
- L1CAM (L1 cell adhesion molecule)
- ERLIN1 (ER lipid raft associated 1)
- FNBP1 (formin binding protein 1)
- OTOF (otoferlin)
- SRC (SRC proto-oncogene, non-receptor tyrosine kinase)

Down-regulated or lower (66):
- LOC1720
- BCLAF1 (BCL2 associated transcription factor 1)
- TP53BP1 (tumor protein p53 binding protein 1)
- DSN1 (DSN1 component of MIS12 kinetochore complex)
- ATP6V1D (ATPase H+ transporting V1 subunit D)
- CD3E (CD3 epsilon subunit of T-cell receptor complex)
- MAPKAPK2 (MAPK activated protein kinase 2)
- BABAM2 (BRISC and BRCA1 A complex member 2)
- ART3 (ADP-ribosyltransferase 3 (inactive))
- B4GALT7 (beta-1,4-galactosyltransferase 7)
- AP3S2 (adaptor related protein complex 3 subunit sigma 2)
- AKR1C1 (aldo-keto reductase family 1 member C1)
- APLNR (apelin receptor)
- GM2A (ganglioside GM2 activator)
- BDH2 (3-hydroxybutyrate dehydrogenase 2)
- TCOF1 (treacle ribosome biogenesis factor 1)
- ASAP3 (ArfGAP with SH3 domain, ankyrin repeat and PH domain 3)
- ITGB4 (integrin subunit beta 4)
- ADAMTS7 (ADAM metallopeptidase with thrombospondin type 1 motif 7)
- RAB3GAP2 (RAB3 GTPase activating non-catalytic protein subunit 2)
- BLVRB (biliverdin reductase B)
- ARHGAP22 (Rho GTPase activating protein 22)
- FAIM (Fas apoptotic inhibitory molecule)
- PSMD9 (proteasome 26S subunit, non-ATPase 9)
- BZW1 (basic leucine zipper and W2 domains 1)
- ALPL (alkaline phosphatase, biomineralization associated)
- FOXG1 (forkhead box G1)
- CLN3 (CLN3 lysosomal/endosomal transmembrane protein, battenin)
- LDAH (lipid droplet associated hydrolase)
- SPAG7 (sperm associated antigen 7)
- BBS7 (Bardet-Biedl syndrome 7)
- FUT9 (fucosyltransferase 9)
- BEND5 (BEN domain containing 5)
- KPNA3 (karyopherin subunit alpha 3)
- ADGRE5 (adhesion G protein-coupled receptor E5)
- CCDC40 (coiled-coil domain 40 molecular ruler complex subunit)
- XBP1 (X-box binding protein 1)
- ARHGAP19 (Rho GTPase activating protein 19)
- ARHGAP25 (Rho GTPase activating protein 25)
- BBIP1 (BBSome interacting protein 1)
- FBXO5 (F-box protein 5)
- AKIRIN2-AS1
- CALU (calumenin)
- DKK3 (dickkopf Wnt signaling pathway inhibitor 3)
- CLDN7 (claudin 7)
- C11orf71 (chromosome 11 open reading frame 71)
- NALF2 (NALCN channel auxiliary factor 2)
- CADM4 (cell adhesion molecule 4)
- ARID5B (AT-rich interaction domain 5B)
- KCTD12 (potassium channel tetramerization domain containing 12)
- ADCK2 (aarF domain containing kinase 2)
- COX7C (cytochrome c oxidase subunit 7C)
- DYRK2 (dual specificity tyrosine phosphorylation regulated kinase 2)
- GTF2E2 (general transcription factor IIE subunit 2)
- PDPK1 (3-phosphoinositide dependent protein kinase 1)
- RMC1 (regulator of MON1-CCZ1)
- CARMIL1 (capping protein regulator and myosin 1 linker 1)
- ETV5 (ETS variant transcription factor 5)
- TGFB1 (transforming growth factor beta 1)
- CCDC81 (coiled-coil domain containing 81)
- F8 (coagulation factor VIII)
- SLC17A7 (solute carrier family 17 member 7)
- PTPRF (protein tyrosine phosphatase receptor type F)
- IDH3G (isocitrate dehydrogenase (NAD(+)) 3 non-catalytic subunit gamma)
- DNAJB5 (DnaJ heat shock protein family (Hsp40) member B5)
- AOAH (acyloxyacyl hydrolase)
